Gene set: Bisphenol A 6623 human GSE17624 sample 2655
Species: Homo sapiens
Database: Enrichr library Drug Perturbations from GEO
Study: GSE17624
Set type: genes differentially expressed after treatment with a drug or compound
Resource: http://www.ncbi.nlm.nih.gov/geo/

Up-regulated or higher (254):
LRRC8D, HERPUD1, MKNK2, GPCPD1, ACADVL, AARS1, SLPI, ATG101, THOC3, NBPF10, XBP1, TNFRSF21, SLC3A2, ZNF217, TXNRD1, ZCCHC8, ID3, CD55, NARS1, ABHD3, SCD, HNRNPA1P10, TNFRSF12A, MAPK6, CSTF3,
FASN, PDCD10, ASNS, RDH11, NFIL3, PMAIP1, KLHDC2, RPS23, DDIT3, GAPDH, MTHFD2, RPL3, COX6A1, ACBD3, INHBE, EIF1, GOT1, HSD17B7, TMBIM6, HMGCS1, SLC25A3, ZFP36L1, ANXA1, FHL2, RPS18,
MT-ND4, CDR2, ESRP1, TMSB4X, EPS8, RGPD8, ID1, SPRY2, GTF2IRD1, TIPARP, TFPI2, DSP, ID4, FOSL1, MALAT1, S100A16, SLC16A14, DNAJB9, GOLGA5, AMIGO2, ETV5, SLC38A2, SESN2, MYC, RPSA,
ACTG1, RPL39, AKAP12, YARS1, SHMT2, GADD45A, BTBD3, TNFRSF1A, SIAH2, ODC1, AHNAK2, LOC100505650, VEGFA, SC5D, IARS1, KANSL2, SLC20A1, FLOT1, FGFBP1, LINC01002, SNHG8, NBPF14, EIF4EBP1, BHLHE40, PRSS8,
TFRC, ANXA2, FDFT1, PLAU, TRIB3, NCOA4, TPT1, ATF4, RPL11, HMGCR, ERP29, RPL37A, ACLY, TGFA, ANKRD20A9P, NBPF11, MANF, SFN, DUSP6, ACAT2, JUND, KRT18, RBCK1, SAT1, SDC4,
SLC25A33, FTH1P5, JUN, CDKN1A, PSAT1, RPL32, EGR1, RACK1, PSAP, G0S2, EEF1G, EIF5, UBE2H, ENOPH1, MOAP1, XPOT, RPS3A, CHMP1B, ARRDC3, EPCAM, RPL41, ID2, RPS2, FAM86B1, NME1-NME2,
IVNS1ABP, TSKU, MT1X, CHAC1, RPL12, CLDN1, SLC7A1, LIMS3, SLC7A11, RPL30, RPS6, SOX17, ERRFI1, FAM220A, RPL8, CDKN1B, MT2A, LDHB, UBC, TGIF1, METTL23, NHERF1, RPLP0, CCN2, EMP1,
RPL23A, SERTAD2, CXCL3, CCNG2, FOS, RPL13A, NBPF9, EEF1A1, RPS27, HSPA5, CEBPB, IER2, RPL10A, DHCR7, BRD2, SINHCAF, EIF2S2, PEG10, MAPK1IP1L, ATF3, TMEM41B, USO1, DUSP5, ERFE, LGALS3,
PCK2, CCN1, RPS7, RPS17, TMEM263, GDF15, PHLDA1, ADGRG1, HES1, KLF5, MSMO1, DUSP1, FTL, RNF144B, RFC4, ACTB, IRF2BPL, UPP1, RPL9, DNAJB1, EMG1, DDIT4, SLC7A5, STC2, FTH1,
GPRC5A, GOLGA8H, FOXD1, RPLP0P6, PRR15, INSIG1, HIF1A, GARS1, CCDC59, KLF10, IER5L, NBPF15, TARS1, HSPA13, CRY1, LDLR, ACSL3, ARF4, IRS2, RPS3, ZFP36, NRIP1, SEMA4B, RPLP1, IER3,
IDI1, RND3, MAP1LC3B, RPL4

Down-regulated or lower (346):
ABRACL, ACTN1, ACTN4, ADAMTS15, ADI1, AJAP1, AJUBA, ALDH3A2, ALYREF, AMD1, AMOTL2, ANAPC13, ANLN, ANXA5, AP2M1, ARL6IP1, ARPC2, ARPC3, ASF1B, ASS1, ATP1B1, ATP5F1E, ATP5MC1, ATP5MC2, ATP5MC3,
ATP5ME, ATP5MF, ATP5MG, ATP5MJ, ATP5MK, ATP5PF, ATP6V0E2, ATP6V1D, ATXN7L3B, BANF1, BCLAF1, BIRC5, BTBD6, C19orf33, CALM1, CAPNS1, CCDC146, CCDC47, CCND1, CCNG1, CCNI, CCT3, CD81, CDCA3, CDH6,
CDK1, CDK2AP1, CDKN3, CENPW, CERS2, CERT1, CFL2, CHKA, CHTF8, CISD1, CKS2, COA3, COPS3, COX16, COX5B, COX6B1, COX7A2, COX7A2L, COX7B, COX7C, COX8A, CREG1, CSDE1, CSK, CTPS1,
CUTA, CWC15, DAD1, DANCR, DBI, DCTN3, DCTPP1, DDB1, DDX39A, DDX47, DDX5, DEK, DHCR24, DLGAP5, DNAJA1, DNAJC9, DNTTIP2, DRG1, DYNLL1, DYNLT1, EEF1B2, EEF2, EFNB2, EIF4A3, EMC6,
EMX2, ENC1, EPHX1, FAU, FEN1, FGF18, FIBP, FUCA2, GABARAP, GAR1, GINS1, GLRX5, GNG5, GRHL2, GTF3C6, H2AC19, H2AX, H2AZ1, H2BC12, HDAC1, HDGF, HIGD1A, HMGB3, HMGN1, HMGN3,
HNRNPA3, HNRNPAB, HNRNPK, HNRNPR, HOXB7, HSP90AA1, HSPA8, HSPE1, IFITM3, IGFBP2, IGFBP3, ILF2, IMP3, ITGAE, JPT1, JTB, KIF20A, KIF4A, KPNA2, KRT10, LAMA5, LAMTOR1, LBR, LOC100129361, LOC728825,
LSM3, LSM7, LUZP6, MAGEA3, MAGEA6, MAL, MCM2, MCM3, MEOX1, MGST2, MICOS10, MIF, MLF2, MMADHC, MRPL15, MRPL27, MRPL51, MT-CO1, MT-CO2, MT-CO3, MT-ND2, MT-ND3, MTCH1, MYL12A, NDUFA1,
NDUFA12, NDUFA13, NDUFA3, NDUFB1, NDUFB3, NDUFB4, NDUFB9, NDUFC1, NDUFC2, NDUFS3, NDUFS5, NDUFS6, NEDD8, NFKBIA, NHP2, NMU, NORAD, NUAK1, OST4, PA2G4, PARK7, PCNA, PCTP, PEBP1, PET100,
PFDN1, PFDN5, PFN1, PGAM1, PGM1, PHF5A, PLXNB2, POLR2G, POLR2I, POLR2L, PPIF, PPT1, PRC1, PRDX1, PRDX4, PRELID1, PRIMA1, PRPF39, PSMB3, PSMB5, PSMB6, PSMC2, PSMC5, PSMC6, PTDSS1,
PTGES3, PTMAP5, PTPRO, PTTG1, QARS, RAB34, RAB5IF, RACGAP1, RBM12, RBM23, RBM25, RBM4, RBMX, RBX1, RNASEK, RPL23, RPL34, RPL36A, RPL36AL, RPL7A, RPN2, RPS14P3, RPS25, RPS26, RRM2,
RTL8C, RTRAF, S100A10, S100A11, S100A13, S100A4, SACK1D, SEC61B, SEC61G, SELENOS, SEM1, SF3B4, SF3B5, SFPQ, SKA2, SKP1, SLBP, SLC34A2, SLC35A4, SLIRP, SMC4, SMIM15, SNHG16, SNRNP25, SNRPB,
SNRPD1, SNRPD2, SNRPD3, SNRPE, SNRPG, SOD1, SPCS1, SRP9, SRSF1, SRSF2, SRSF3, SRSF6, SRSF7, STARD7, STRA13, STX18, SUMO2, SUMO3, SUMO4, SUPT4H1, SYNGR2, TAGLN2, TARDBP, TAX1BP3, TGFBR2,
TIMM10, TM9SF2, TMED2, TMEM126A, TMEM139, TMEM14A, TMEM14B, TMEM258, TMSB10, TOMM22, TOMM5, TOMM6, TOMM7, TPI1, TPX2, TRIM28, TRMT5, TUBA4A, TUBB, TUBB3, TUBB4B, TUBB6, TUSC1, UBE2C, UBE2E3,
UBL5, UBP1, UFC1, UHRF1, UNG, UQCR10, UQCRB, UQCRC1, UQCRH, UQCRQ, VDAC2, VDAC3, WDR83OS, XRCC6, YTHDF2, YWHAB, YWHAQ, ZMPSTE24, ZNF207, ZNF703, ZWINT
